BRD-K14788918_-666_MCF7_6.0_h_10.0_um
Homo sapiens, Harmonizome dataset LINCS L1000 CMAP Signatures of Differentially Expressed Genes for Small Molecules

Set type: small molecule perturbation
Association: gene-small molecule associations by differential expression of gene following small molecule perturbation
Measurement: gene expression by L1000 assay

Increased expression (89):
ADM, MT1G, VEGFA, P4HA2, NAMPT, KLF4, HMOX1, G0S2, SERPINE2, S100P, TSC22D3, PFKFB3, SYBU, DARS1, TGFA, GLRX, SLC2A1, MT1HL1, SLC2A3, EGLN3, CHST15, GOLGA8A, DRC9, PGK1, MMP12,
SAT1, P4HA1, SCNN1A, ALDOC, SLC16A3, PLOD2, MT1X, PDK1, RNASET2, BEX1, IL32, SLC38A1, KDM3A, STC1, MT2A, LOXL2, MT1E, DDIT4, HK2, TSPAN8, LRP4, TLCD3A, ABCB6, 1060P11.3, MXI1,
NRN1, ANO1, MT1F, MAP1B, TMEM45A, HCAR3, ACKR3, PGM1, CCNE2, SCYL3, ASNS, HERPUD1, PLBD1, SULT1A1, GSAP, AK4, BNIP3L, ALDOA, IFITM1, SCD, CP, BTG1, CSRP2, GPI, AKAP12,
SPAG4, BNIP3, MUC5B, MT1H, NDRG1, BHLHE40, ENO2, WSB1, PLAC8, SERPINA3, GBE1, MT1M, TF, CA2

Decreased expression (13):
- AURKA (aurora kinase A)
- CCNF (cyclin F)
- CD36 (CD36 molecule (CD36 blood group))
- CDKN2A (cyclin dependent kinase inhibitor 2A)
- ENPP2 (ectonucleotide pyrophosphatase/phosphodiesterase 2)
- FABP4 (fatty acid binding protein 4)
- GUCY1A1 (guanylate cyclase 1 soluble subunit alpha 1)
- H1-2 (H1.2 linker histone, cluster member)
- INPP4B (inositol polyphosphate-4-phosphatase type II B)
- LXN (latexin)
- MAP7 (microtubule associated protein 7)
- TFPI2 (tissue factor pathway inhibitor 2)
- ZNF331 (zinc finger protein 331)
